# PE-39-HL72_10uM

Organism: Homo sapiens
Source: Harmonizome dataset NIBR DRUG-seq U2OS MoA Box Gene Expression Profiles
Set type: drug perturbation
Association: gene-drug perturbation associations by differential expression of gene following drug perturbation
Measurement: gene expression by RNA-seq

Dose=10uM, 8-(1-Naphthalenylmethyl)-4-oxo-1-phenyl-1,3,8-triazaspiro[4.5]decane-3-acetic acid Methyl Ester, OPRL1 (Nociceptin Receptor) agonist targeting OPRL1 (Novartis, 9803475)

Increased expression (26):
MYL2, SCARA3, KISS1, C19orf33, CRYAB, FAU, HDAC5, ALPL, RPL18A, UBA52, ATP6V0B, GUK1, TNNI3, RHOG, RNF181, TMED4, IFITM3, PTP4A3, GAPDH, FSTL3, BAX, NCAPD2, RPS15, PHPT1, RHOC,
GRINA

Decreased expression (4):
NDUFAF8, HSPA1A, NME1-NME2, YBX1

Link: https://pubchem.ncbi.nlm.nih.gov/compound/9803475
